Organism: Homo sapiens
Source: Enrichr library LINCS L1000 Chem Pert
Set type: genes differentially expressed after treatment with a drug or compound
Resource: https://clue.io/

Up-regulated or higher (45):
CRIP1, MDFIC, SERPINB2, TUBB2A, PAX8, XIST, DDB2, TPM1, ABLIM1, USP6NL, CCND1, PLA2G2A, DAPK1, GATM, RAD23B, CCL2, ZBTB20, ALDH1A1, VCL, TSC22D3, CAV2, GPX2, ANXA1, TM9SF3, S100A4,
IL32, ARHGAP29, NRN1, ADGRG2, ABHD6, IFI27, CD55, DPP4, PPP1R15A, AKAP12, CDO1, PAN2, KLF6, FCER1A, AHNAK, FLNB, ALOX15B, FOSL1, HOXC6, RNF167

Down-regulated or lower (44):
C14orf132, KCNJ2, VTCN1, ID3, PTGDS, HSPA8, NINJ2, BZW2, METRN, IFIT1, CDC42EP3, EVI2A, KIF20A, KIT, PDGFRA, CHI3L1, CKB, SPARCL1, CNDP2, FGFR2, MAGED1, LOX, AMIGO2, ENPP2, POSTN,
SERPINA1, EPHX1, SCGB2A1, RGS4, SCGB2A2, TLR4, BNIP3L, PLAT, SLC2A3, AHCY, NPTX2, IL17RB, NUAK1, SH3BGRL, VSNL1, PGAM1, KIF14, LTF, LDOC1

Gene set: LJP008 HCC515 24H-CX-5461-10
